Organism: Homo sapiens
Source: Enrichr library L1000 Kinase and GPCR Perturbations
Set type: genes differentially expressed after knockdown, knockout, mutation or overexpression of the named gene
Resource: https://clue.io/

Up-regulated or higher (300):
ABHD10, ABRAXAS2, ACTR3, ADM2, ADRA1B, AGAP2, AKIRIN2-AS1, AKT2, ANGPT4, ANKS1B, AP4E1, APOL2, ARMC9, ASH1L, ATP2B3, ATXN2L, ATXN7L3B, AVPR1B, B9D1, BCLAF1, BCO1, BMP3, BTG4, BTN2A3P, CACNA1B,
CACNA1F, CACNA1I, CACNA2D1, CALY, CCDC40, CCDC85B, CCIN, CCL27, CCN3, CCN6, CCNK, CCNP, CCT4, CD5L, CD80, CDH6, CDK20, CDT1, CENPU, CHRNA2, CHRNA6, CHRNE, CLDN11, CLEC16A, CMKLR2,
CPNE1, CR1, CRYBA1, CRYGD, CSH2, DCTN5, DENND5B, DGKE, DGKQ, DIAPH3, DLGAP1, DMD, DNAI2, DNASE2, DNPH1, DOC2B, DSTNP2, DTNA, DTX2P1-UPK3BP1-PMS2P11, DYRK1A, E2F3, ECT2, EDC3, EDRF1, EFNA2,
ELF4, ELL, ELP4, ELP6, EPCIP, EPHA1, EPM2A, EPO, ERG, ETV6, EXD3, FAM204A, FAM32A, FAM76A, FGF22, FGF6, FIP1L1, FOXC2, FOXD3, FSHB, FSTL4, FUT5, GADD45GIP1, GBX2, GHSR,
GJB1, GK, GK3, GLP1R, GNAS, GNG7, GOLGA5, GOLGA8G, GPC1, GPR135, GPR137, GTF3C2, HCG9, HGC6.3, HMGN5, HNRNPR, HOXB6, HOXB8, HS3ST3B1, HSD17B3, HTR7, ICAM5, IGHMBP2, IGLV4-60, IGLV6-57,
IKBKG, INCENP, ITGB8, JPH2, KCNH1, KCNJ4, KCNK7, KCNQ3, KCTD3, KIAA0087, KLF17P1, KLHL11, KPLCE, KRT35, LARP1, LCN1, LILRA1, LIN7C, LMTK2, LOC100129648, LOC257152, LOC284244, LOC441204, LOXL3, LPAR1,
LSG1, LY6G5C, MAGEF1, MAP1S, MAPK4, MAX, MC2R, MCF2, MCTS1, MCUR1, MLLT1, MLXIPL, MORN1, MRPL18, MTNAP1, MTSS2, MTX2, MUC6, MYT1L, NDUFAF7, NDUFB6, NETO2, NEU2, NEUROG3, NGF,
NPLOC4, NR5A1, NUDC, OGFR, OMP, OR7C1, OSBPL7, OTUD4, OTUD7B, P2RX2, PACRG, PCIF1, PDAP1, PDCD6, PDE6A, PDHX, PDIA2, PGS1, PHYH, PHYHIP, PICALM, PIN1P1, PIP5K1A, PKD2L2, PKNOX1,
PLEKHH3, PLK3, PLP1, POLR1F, POMC, POU1F1, PPCDC, PPIAL4A, PPP2R2D, PPP4R3B, PRKN, PRR34, PRSS22, RAB35, RAB3B, RAD51B, RALY, RANGAP1, RASL10A, RBM10, RBM19, RBMS2, RBMXL2, RCC1, RGS6,
RNF111, RPL13A, RPL19, RPL21, RPL41, RPL7, RPS17, RPS18, RPS20, RPS3A, RPS4X, RPS6KB1, RRAGB, RRS1, RSPH14, RTEL1, S100A6, S1PR2, SEC13, SEC14L4, SECTM1, SELL, SERPINB3, SERPINB4, SERPINB7,
SIGLEC8, SIRT5, SLC22A14, SLC31A2, SLC35A2, SLC35F5, SMC2, SNRPA, SNRPB, SOCS6, SON, SPR, STAG2, STAT1, STX6, TACR1, TBC1D10B, TEX13B, TEX261, THAP3, THNSL1, TMEM123, TMEM126B, TMPRSS11D, TNFRSF10D,
TONSL, TOR1B, TPD52L2, TRAIP, TRMT61A, TSGA10, TSKS, TTK, TTLL12, TTLL5, TUBAL3, TUBGCP2, UBQLN3, UGT2A3, USP27X, UXT, WAC, WDR25, XBP1, XRCC6, ZMYND10, ZNF205, ZNF280B, ZNRD2, ZPBP

Down-regulated or lower (300):
ADAM5, MRPS10, MSL2, TUBGCP4, ATG16L1, ADAMTSL4, POU3F1, PEX19, ZNF335, SQSTM1, SLC52A2, STAU1, TRPM8, GPATCH4, IKZF3, TLR5, USH1C, FKBP6, ZNF79, ACKR2, PPP1R10, OCA2, BARX2, PAAF1, MED13,
ZNF667, SIRAL2, CTNNA2, ARG2, EDEM1, MMP20, EMC3, PRKG2, ZFP30, GLI1, FCF1, NINL, LGR5, SCUBE2, RFPL3, NLGN4Y, NLGN1, ABCA11P, OR12D2, RPGRIP1L, FXYD7, OR7A17, NOL10, THOP1, PLS1,
TNIP2, SNX27, PTPRE, TRD, FRMD4A, TRPA1, ELAC1, RPL30, SCNN1D, LRFN3, ARSB, C14orf93, C17orf75, OLFML3, DCUN1D1, CSPG5, ITGAE, ZNF276, DAB1, RNASEH2B, RPL7A, DISC1, TEP1, KCNS3, WFS1,
KRT38, AMT, TADA3, LOC100170939, ZNF532, KIFC3, TXNRD3, SH3PXD2A, NUP54, ITPKC, PPP1R17, ADARB1, SCAND2P, OR1F2P, KDM3A, PPM1A, DRICH1, DUOX1, ANXA2P3, PYGO1, CDC25A, EXTL1, COL21A1, B4GALT6, ZBTB5,
ELF2, GLA, C6orf47, SLC30A4, SNAP25, ABHD8, NFATC2IP, AZGP1P1, TP53BP2, SIRT1, H4C5, ZXDC, LOC100507164, CLCN4, POLR3K, KAT5, PLEKHA2, IGF1, TAAR2, ANKRD28, ENTPD5, SORCS3, CD44, CCND1, ADRB2,
ARPIN, ODAD2, ASB1, GPR75, SHBG, TBL1Y, LRRC49, PCDH1, TMEM80, ZNF337, OS9, ESR1, CENPO, HRH1, MAP3K20, RFPL2, SMUG1, CPM, TGFA, DDAH1, CSF3R, TOP3A, ZNF84, PKNOX2, CD177,
MRPS18A, ZNF234, FZD2, TBX6, SLC4A2, CBY1, DBF4B, NBL1, ARID3B, MYEF2, NCOR1, B4GALT2, GON4L, KRT37, LPCAT3, SCIN, NRG1, NDUFA9, MTHFSD, INTS14, NDUFB2, ZNF557, LPA, PDS5B, NEUROD4,
CACNA1G, GPRASP3, DPF3, SCN10A, FGFR1, IRF2BP1, RASL12, EMID1, DELE1, CEP41, BID, GJB3, FSCN3, SYT12, SAP18, GREB1L, CRH, TASOR, NACA, HOXC13, NDE1, PELP1, WNT5A, GSTCD, SRRM1,
DENND4A, OPLAH, WWP2, LOC145678, WWC2, NPR2, CYP4A22, PRR5, PRR14, HAUS6, FAN1, CCNJ, HDAC3, HRK, HELLS, RAD54B, AOC3, TUBB2B, FBXO9, EFS, MAP4K2, ARHGEF9, SMO, LMBR1L, SIGLEC15,
REG1B, ZBED8, KIAA0485, GYS2, MYBBP1A, PBX2, NHLH1, DOCK5, CMAS, GMEB1, PRX, HOXC5, CLASP1, HTR3B, VPS9D1, HMGB1, NDC1, EDAR, SLFN12, CBX5, VPS52, SHROOM2, ZNF175, SH2B1, ZDHHC13,
TMCO6, TPRA1, ZNF442, NCAM1, OTULINL, MAN2B2, CSNK2B, DNAJC9, KCNIP1, TEX41, TRIM66, RAB30, EZH1, TECPR2, THTPA, OR2F1, SCN7A, DEFA6, GCGR, KCNG1, GEMIN4, KRT13, SLC14A2, CELF2, ESD,
SSTR1, EEF1AKMT3, CYP7B1, EMC1, LYN, TRPC3, TRIM58, BTD, ZKSCAN3, MEN1, TXNRD2, LUZP2, PRDM13, MKRN1, KHSRP, DCAF16, MED31, ZNF813, ASIC2, ANK2, ARMH3, TRAK2, CFAP69, CHAD, EXOSC2

Set: O3FAR1 knockdown 96h HA1E
